AE-15-KH69_10uM
Homo sapiens, Harmonizome dataset NIBR DRUG-seq U2OS MoA Box Gene Expression Profiles

Dose=10uM, CyPPA, Small Conductance SK(Ca) 2.3 (SK3, SKCa3, hKCa3) Channel Activators targeting KCNN2, KCNN3 (Novartis, 909822)

Link: https://pubchem.ncbi.nlm.nih.gov/compound/909822
Set type: drug perturbation
Association: gene-drug perturbation associations by differential expression of gene following drug perturbation
Measurement: gene expression by RNA-seq

Increased expression (10):
SCNN1A, MT2A, RPS18, MT1E, RPL18, SERPINE1, RPS5, BEX2, TMSB10, RPL18A
